vinpocetine-5859
Homo sapiens, Harmonizome dataset CMAP Signatures of Differentially Expressed Genes for Small Molecules

Set type: small molecule perturbation
Association: gene-small molecule associations by differential expression of gene following small molecule perturbation
Measurement: gene expression by microarray

Increased expression (96):
- SMG7 (SMG7 nonsense mediated mRNA decay factor)
- PLXDC1 (plexin domain containing 1)
- COPE (coat protein complex I subunit epsilon)
- CISH (cytokine inducible SH2 containing protein)
- NDUFB7 (NADH:ubiquinone oxidoreductase subunit B7)
- NME5 (NME/NM23 family member 5)
- PAFAH2 (platelet activating factor acetylhydrolase 2)
- PLXNB2 (plexin B2)
- LRRN3 (leucine rich repeat neuronal 3)
- CTSS (cathepsin S)
- ELL2 (elongation factor for RNA polymerase II 2)
- UBOX5 (U-box domain containing 5)
- CD6 (CD6 molecule)
- MDM2 (MDM2 proto-oncogene)
- SHOX2 (SHOX homeobox 2)
- CBFA2T2 (CBFA2/RUNX1 partner transcriptional co-repressor 2)
- OPTN (optineurin)
- WDTC1 (WD and tetratricopeptide repeats 1)
- BRS3 (bombesin receptor subtype 3)
- MBD2 (methyl-CpG binding domain protein 2)
- OMD (osteomodulin)
- PRICKLE3 (prickle planar cell polarity protein 3)
- MOXD1 (monooxygenase DBH like 1)
- NCAPH2 (non-SMC condensin II complex subunit H2)
- TNP2 (transition protein 2)
- CDKAL1 (CDKAL1 threonylcarbamoyladenosine tRNA methylthiotransferase)
- KAT2A (lysine acetyltransferase 2A)
- CTSF (cathepsin F)
- NTF3 (neurotrophin 3)
- PLD2 (phospholipase D2)
- USP5 (ubiquitin specific peptidase 5)
- ZNF771 (zinc finger protein 771)
- WNT7A (Wnt family member 7A)
- AP5Z1 (adaptor related protein complex 5 subunit zeta 1)
- TBX6 (T-box transcription factor 6)
- SLC10A2 (solute carrier family 10 member 2)
- ARHGEF16 (Rho guanine nucleotide exchange factor 16)
- AQP4 (aquaporin 4)
- RUNX1 (RUNX family transcription factor 1)
- AGO4 (argonaute RISC component 4)
- PROC (protein C, inactivator of coagulation factors Va and VIIIa)
- PRB1 (proline rich protein BstNI subfamily 1)
- GMPR (guanosine monophosphate reductase)
- IPCEF1 (interaction protein for cytohesin exchange factors 1)
- ENOX1 (ecto-NOX disulfide-thiol exchanger 1)
- PLCD1 (phospholipase C delta 1)
- MAP2K7 (mitogen-activated protein kinase kinase 7)
- ACSM1 (acyl-CoA synthetase medium chain family member 1)
- GAL3ST4 (galactose-3-O-sulfotransferase 4)
- PTPRH (protein tyrosine phosphatase receptor type H)
- GLP1R (glucagon like peptide 1 receptor)
- SAA4 (serum amyloid A4, constitutive)
- FZR1 (fizzy and cell division cycle 20 related 1)
- TBL2 (transducin beta like 2)
- CEP68 (centrosomal protein 68)
- ICOSLG (inducible T cell costimulator ligand)
- BMP1 (bone morphogenetic protein 1)
- RWDD2A (RWD domain containing 2A)
- IGFBP5 (insulin like growth factor binding protein 5)
- DDO (D-aspartate oxidase)
- POU2F3 (POU class 2 homeobox 3)
- BRF2 (BRF2 general transcription factor IIIB subunit)
- PTK2B (protein tyrosine kinase 2 beta)
- QKI (QKI, KH domain containing RNA binding)
- RPL7 (ribosomal protein L7)
- DLC1 (DLC1 Rho GTPase activating protein)
- KLHL25 (kelch like family member 25)
- CDHR2 (cadherin related family member 2)
- PECAM1 (platelet and endothelial cell adhesion molecule 1)
- PPIL2 (peptidylprolyl isomerase like 2)
- WDR62 (WD repeat domain 62)
- PLA2G3 (phospholipase A2 group III)
- PLEKHG6 (pleckstrin homology and RhoGEF domain containing G6)
- DMP1 (dentin matrix acidic phosphoprotein 1)
- ST6GALNAC5 (ST6 N-acetylgalactosaminide alpha-2,6-sialyltransferase 5)
- GGA2 (golgi associated, gamma adaptin ear containing, ARF binding protein 2)
- FUT6 (fucosyltransferase 6)
- SEMA6D (semaphorin 6D)
- ASAP3 (ArfGAP with SH3 domain, ankyrin repeat and PH domain 3)
- NCKIPSD (NCK interacting protein with SH3 domain)
- KLHDC8A (kelch domain containing 8A)
- ZFP30 (ZFP30 zinc finger protein)
- CACNG1 (calcium voltage-gated channel auxiliary subunit gamma 1)
- TRD (T cell receptor delta locus)
- MYL10 (myosin light chain 10)
- CHRM5 (cholinergic receptor muscarinic 5)
- RUNDC3B (RUN domain containing 3B)
- SLC25A37 (solute carrier family 25 member 37)
- TLE4 (TLE family member 4, transcriptional corepressor)
- FLT4 (fms related receptor tyrosine kinase 4)
- STAB2 (stabilin 2)
- TNFRSF11B (TNF receptor superfamily member 11b)
- AURKC (aurora kinase C)
- SLC68A1 (solute carrier family 68 member 1)
- TGM2 (transglutaminase 2)
- MAP2K2 (mitogen-activated protein kinase kinase 2)

Decreased expression (96):
STX5, CIRSR, ALPK1, MGAT1, KLHL27, TRIM45, CEP70, ACSF2, DYNC1I1, WARS2, RCBTB1, ATP7B, BAHD1, PGCKA1, DTX4, TAGLN3, H2BC6, GSTT1, MFSD12, BSCL2, ZNF282, TAOK1, TRAPPC6A, EVPL, EML4,
LYRM2, RAB33B, LRRC42, SH3BGR, MECR, RHOBTB1, SLC67A1, ZNF862, PHACTR4, PGGT1B, ZC4H2, CCS, FUT1, TUT1, ARHGDIB, ARSJ, PPP1R26, METRN, SMG1, ACKR3, OTUD3, PILRB, HYMAI, BCKDHA, CXCL2,
INF2, ZFHX3, CCDC68, LYPD3, DPH2, NRGN, HIVEP1, CSGALNACT1, SCAMP5, PLEKHO2, TAF15, PAFAH1B2, GNL1, IREB2, FAIM, ZNF329, DCAF13, RABGGTA, CILK1, TMEM62, RPL10L, TESK1, GNL2, AAAS, HINFP,
JUNB, PAN2, CASZ1, SCN1B, SREK1IP1, IRF1, HIKESHI, ERMAP, FAAP100, DDX31, BAK1, NPM3, ZBTB39, NT5DC3, TSKU, TEAD3, C6orf47, TMCC2, NINJ1, RNF121, SOBP
